# Co-Inhibition Pi3Kα Triggers Rhabdomyosarcoma GSE145469 1

Organism: Homo sapiens
Source: Enrichr library RNAseq Automatic GEO Signatures Human
Set type: genes differentially expressed between conditions of a GEO RNA-seq study

Up-regulated or higher (250):
PAIP2B, RETSAT, WSB1, LGMN, PCMTD1, APLP2, DMTF1, SRGAP2C, STX5, NEU1, CCNG2, JARID2, NDST2, CTH, DGCR2, KLHL28, DNAJB4, KRCC1, NATD1, FBXL20, GCLC, RFPL4A, ATG2A, GTF2B, ANKRD50,
TRIM4, CHCHD7, MAT2B, TCAF1, CTTNBP2NL, ADD3, SERINC5, TP53INP2, FYN, OGDH, CHMP1B, CPNE1, PDE6D, CNNM4, ACER2, BRD8, HBP1, KCTD21, FGD6, SAT1, IER5, KLF2, PLPP1, SEMA6C, HMGB2,
HEXIM1, CEMIP2, SLC2A12, TRIM36, TERF2IP, ARL6IP1, RIC1, BAMBI, H1-10, FAM53C, KIAA0319L, BTG1, PDZRN3, RNF41, ORAI1, WNT9A, RNF19B, STX12, CITED2, DDIT4, RETREG3, DNAJC6, SERTAD1, DAAM1, BNIP3L,
IRF7, YPEL5, ABTB2, UBE2D1, UBALD2, DAB2, ATF3, NRIP3, MORC3, PNPLA2, MYOD1, SOX13, SRGAP2B, TMEM50B, GPRASP2, NBR1, PAQR8, NANS, KLHL24, ULK1, PDCD4, RCOR1, FCGR1A, MEGF9, ZNF699,
SCARA5, TRIM23, CCN1, NXF1, GADD45B, CEP68, MAP2K3, MEX3B, POLR2A, TULP3, NCEH1, SESN3, CTDSP2, UBE2H, TEP1, BTG2, COQ8A, TTLL1, TUBB2A, SLC38A2, VAMP1, ITPR1, CDKN2B, CSRNP2, YPEL1,
SDHAF4, RBM24, STK17A, CYTH2, MXD4, PIK3R1, RHPN2, KATNBL1, NCOA3, CREBRF, MXI1, CALM1, BRD2, HS6ST1, RFPL4AL1, HEATR5A, CIRBP, SPTAN1, HECA, MXD3, SAV1, PAIP2, SLU7, SLFN5, TIPARP,
TAF12, TMEM263, GARRE1, GADD45G, AC025335.1, ZSWIM6, STAT2, ARVCF, GLCE, LIFR, APOLD1, CNKSR3, EFNB2, TBC1D8, SPSB3, ARL6IP6, ZNF18, TP53INP1, BCL2L11, BMF, FAM171B, USP11, RNF103, OAT, SFRP1,
H3-3B, ABI1, JMY, STARD9, ING1, H2AC21, GABARAPL1, TUBB2B, PIK3CA, PLAGL1, ZKSCAN1, TTBK2, SARAF, CASP3, RGS2, SRGAP2, OSER1, WASF1, TSC22D3, STRIP2, CDKN1A, ZNF837, CSRP2, CTD-3074O7.11, WDR47,
ERN1, PNPLA8, MAP3K3, NUDT4, ST3GAL3, PABPC5, EPB41L5, NEK7, AMACR, STARD5, MKNK2, DEPDC7, LMO4, SMIM14, RHOB, ADI1, BCL6, DOP1B, TLE4, NDRG1, TUBA1A, TRIM58, TNRC6B, KRABD5, ZCCHC24,
TEX14, TLE1, LRCH4, PAG1, ZYG11B, ARIH1, MXD1, PNRC1, AKAP13, XPC, FZD7, TOM1L2, B3GNT2, PELI1, RTL10, ZFYVE1, FBXO33, MAF, NMT2, EIF4EBP2, SIRT1, EXT1, SAP30, AAMDC, RECK

Down-regulated or lower (250):
ADAT2, ADNP, ADORA1, AEN, AKAP1, ALDH1B1, ALKBH3, ALKBH4, ALKBH8, ALPK2, AMPD2, ANK1, ARHGAP19, ARMC6, ARPP21, ATF7IP, AURKA, BCL2L1, BEND3, BNIP1, BOC, BRIX1, BRSK1, C1QTNF2, CARD10,
CARNMT1, CCDC51, CCDC59, CD83, CDC50B, CHDH, CHMP6, CLOCK, COA7, CSF1, CSF1R, DCLRE1A, DCTPP1, DDX17, DIDO1, DMBT1, DNAJC2, DOCK10, DOK7, DTWD1, DTX3L, DTX4, DUSP2, EEF1AKMT3, EMG1,
EMILIN1, EXD2, EXOSC9, FASTKD2, FERMT1, FERRY3, FOSL1, FOXP2, FUT3, GBP3, GCNT2, GFER, GLI1, GPR68, GPX8, GRWD1, GTF2H2, HAS2, HAVCR2, HHAT, HOXA10, IGF2BP1, IGLC2, IL21R, INHBE,
INTS14, ITGB6, ITPKB, ITPRIPL1, JMJD6, KANK1, KBTBD4, KCNH1, KCTD15, KIAA1614, KIAA1671, KLHL23, KLHL30, KRIT1, KRT80, KSR1, L3MBTL2, LAMB3, LHX6, LIF, LIG4, LINC02210, LMAN2L, LRFN4, LTV1,
MANEAL, MCPH1, MEIS2, MGLL, MRPL19, MRTO4, MSANTD3, MSS51, MTA2, MTFP1, MTMR1, MTPAP, MVB12B, MYBBP1A, MYF5, MYO5B, MYOG, MYPN, NAGPA, NELFA, NFKB1, NHLRC3, NLE1, NME6, NOL10,
NOL12, NOL9, NOP2, NPAS2, NR2F2, NRXN2, NSD1, NUP85, ORC2, PAK1, PAK1IP1, PALM2AKAP2, PARP2, PARP8, PARP9, PDCD1LG2, PDE4D, PECAM1, PHF19, PIP4K2C, PLEKHG4B, PMM2, PNMA8A, PNPT1, POLE2,
POLR1B, POLR1G, POU4F1, PPARGC1B, PPFIA4, PPIL1, PPP2R3C, PPRC1, PRC1, PRDM10, PRDM12, PRKCE, PRKCH, PRMT6, PRORP, PTPRR, QRSL1, QTRT2, RAB29, RASSF5, RBM12, RCAN1, RCHY1, RGS3, RIN2,
RNF214, ROBO4, RPF2, RRP1, RRS1, RTL6, S1PR2, SBNO2, SCN4A, SENP1, SFMBT1, SFXN4, SH2B3, SH2D7, SHROOM2, SIRPA, SLC11A2, SLC19A1, SLC26A4, SLC43A3, SLC5A6, SLC7A6, SORL1, SPART, SPRY1,
SRSF7, STXBP6, SUV39H1, SYDE1, TACO1, TCERG1, TFAP4, TFCP2L1, TGFBRAP1, THUMPD2, TIMCC, TIPIN, TLR4, TMEM168, TNFAIP3, TNS3, TOMM40L, TRAF1, TRAF5, TRIM16, TRIP6, TRPV3, TSKU, TYW3, UBL4A,
URB2, USP18, UTP15, UTP18, UTP20, UTP6, VAV3, VEGFC, WDR43, WNT5A, YARS2, ZBED1, ZBTB2, ZBTB38, ZBTB4, ZBTB7B, ZC3HAV1L, ZCCHC8, ZFP37, ZFP91, ZMYND8, ZNF532, ZNF587B, ZNF668, ZNF689

Study: GSE145469
